ZEB2 SHRNA H1 HUMAN GSE69618 DAY10 RNASEQ DOWN
Homo sapiens, ChEA3 benchmark signatures

Content: genes that go down after a single transcription factor is knocked out, knocked down or overexpressed (GEO study)

Genes (256):
A2M, ABCA2, ABCC9, ACOT11, ACTB, ADAMTS18, ADAMTS9, ADAMTSL3, AFP, AHNAK, AHSG, ALMS1, ALPK2, AMOT, ANK3, ANKRD36, ANKS1A, ANXA2, APOA1, APOA4, APOB, ARHGAP29, ASB3, ASPH, ASTN2,
ATP9B, BLOC1S6, BLTP1, BLTP3A, BMP5, BNIP3, CABIN1, CACNA1A, CACNA1C, CAPN2, CCDC183, CEP350, CFAP54, CFL1, CFLAR, CHRM2, CIRBP, COL18A1, COL1A1, COL2A1, COL3A1, COL5A1, CTNNA3, CTNNB1, CTTNBP2,
CYSLTR1, DDX6, DOCK7, DOK4, DPYSL3, DSP, DST, EGFEM1P, EGR1, EIF3C, EIF4G2, EMC10, ENO1, ENOSF1, EPAS1, EPB41L3, ETFB, EXOC7, FAM157A, FBLN1, FBN3, FER1L4, FGA, FGB, FGFR2,
FREM2, FRK, FSIP2, FTH1, FTO, FZR1, GABRP, GAPDH, GATD1, GNAS, GOLGA8A, GOLGA8B, GRHL2, GSTP1, H1-5, H2AC19, H3C2, H4C11, HAS2, HLA-DQA1, HOOK2, HSPA8, HSPG2, IGDCC3, IGF2,
IGFBP3, IGFBP5, IGSF3, INTU, ITGB3BP, ITGB6, KCNMA1, KCNQ5, KCTD12, KDM4B, KIAA1328, KIF26B, KPNA5, KYNU, LDHA, LRP2, LTBP1, MAB21L3, MACROH2A1, MAMDC4, MAVS, MDK, MEF2A, MEIS2, MICA,
MICAL3, MIPOL1, MMP15, MNMIP1, MOK, MORC4, MT-ATP6, MT-ATP8, MT-CO3, MT-CYB, MT-ND1, MT-ND2, MT-ND3, MT-ND5, MT-ND6, MTATP6P1, MTRNR2L12, MTRNR2L8, MYLK3, MYO15B, MYO1D, MYO6, NAV1, NDST1, NEBL,
NEDD4, NSD1, NUCKS1, NUMA1, OBSCN, OBSL1, ORC4, PARP15, PBX1, PCDH7, PCSK5, PDE5A, PDPK1, PEG10, PFKFB3, PFKFB4, PGK1, PIEZO1, PILRB, PKD1, PKP2, PLEC, PLEKHG4B, PLXNA2, POLR2J3,
PPFIA4, PPP1R3C, PRRC2A, PRTG, PTCH2, PTN, PTPRF, PTPRS, PXDN, RABL6, RASEF, RGPD6, ROBO1, RPAP2, RPL13A, RPL41, RYR2, SACK1A, SDK1, SEMA6A, SERPINA1, SESN3, SFT2D2, SH3RF2, SHISA9,
SIAE, SIPA1L2, SLC16A3, SLC2A1, SLC35E3, SLIT2, SLIT3, SNRNP70, SOD2, SPEG, SRRM2, ST3GAL2, STRA6, STUM, SUCO, SULT1B1, SYNE2, TBC1D1, TBC1D8B, TBC1D9B, TBX2, TCF7L2, TENM4, TET1, TFPI,
TGFB2, TLN2, TMEM45A, TMSB10, TNNI1, TNNT2, TNRC18, TPM1, TRANK1, TRIOBP, TRPM4, TTI2, TTN, TUBA1B, TUBB2A, USP22, VCAM1, VEGFA, WDFY3, WDPCP, WDR74, WNK2, WSB1, XPO4, YWHAZ,
ZNF26, ZNF292, ZNF431, ZNF704, ZNF91, ZSCAN30
